Organism: Homo sapiens
Source: Harmonizome dataset CMAP Signatures of Differentially Expressed Genes for Small Molecules
Set type: small molecule perturbation
Association: gene-small molecule associations by differential expression of gene following small molecule perturbation
Measurement: gene expression by microarray

Increased expression (100):
- TRIM2 (tripartite motif containing 2)
- MAN1C1 (mannosidase alpha class 1C member 1)
- SSBP2 (single stranded DNA binding protein 2)
- STXBP1 (syntaxin binding protein 1)
- HSD17B11 (hydroxysteroid 17-beta dehydrogenase 11)
- EPOR (erythropoietin receptor)
- SH3BGR (SH3 domain binding glutamate rich protein)
- RGS2 (regulator of G protein signaling 2)
- SERPINI1 (serpin family I member 1)
- NPC1 (NPC intracellular cholesterol transporter 1)
- NEAT1 (nuclear paraspeckle assembly transcript 1)
- ELL2 (elongation factor for RNA polymerase II 2)
- ZDHHC11 (zDHHC palmitoyltransferase 11)
- BCORL1 (BCL6 corepressor like 1)
- CCDC28A (coiled-coil domain containing 28A)
- ADD3 (adducin 3)
- RAB40B (RAB40B, member RAS oncogene family)
- SFXN3 (sideroflexin 3)
- ZNF10 (zinc finger protein 10)
- RPS6KA5 (ribosomal protein S6 kinase A5)
- DIXDC1 (DIX domain containing 1)
- STON1 (stonin 1)
- HMOX1 (heme oxygenase 1)
- LMCD1 (LIM and cysteine rich domains 1)
- RUNDC3B (RUN domain containing 3B)
- UNC119 (unc-119 lipid binding chaperone)
- CORO1A (coronin 1A)
- PRPH (peripherin)
- MAPRE2 (microtubule associated protein RP/EB family member 2)
- CRISPLD2 (cysteine rich secretory protein LCCL domain containing 2)
- FN1 (fibronectin 1)
- NECTIN3 (nectin cell adhesion molecule 3)
- GRK5 (G protein-coupled receptor kinase 5)
- CYLD (CYLD lysine 63 deubiquitinase)
- ZCCHC24 (zinc finger CCHC-type containing 24)
- ATOSB (atos homolog B)
- ARMCX2 (armadillo repeat containing X-linked 2)
- ACSBG1 (acyl-CoA synthetase bubblegum family member 1)
- KATNB1 (katanin regulatory subunit B1)
- RGL1 (ral guanine nucleotide dissociation stimulator like 1)
- LYST (lysosomal trafficking regulator)
- NEDD9 (neural precursor cell expressed, developmentally down-regulated 9)
- TTBK2 (tau tubulin kinase 2)
- BNIP3L (BCL2 interacting protein 3 like)
- FLRT3 (fibronectin leucine rich transmembrane protein 3)
- NXN (nucleoredoxin)
- GTF2B (general transcription factor IIB)
- RAB3A (RAB3A, member RAS oncogene family)
- CALCOCO1 (calcium binding and coiled-coil domain 1)
- TUFT1 (tuftelin 1)
- HEY1 (hes related family bHLH transcription factor with YRPW motif 1)
- SLC26A2 (solute carrier family 26 member 2)
- WIPI1 (WD repeat domain, phosphoinositide interacting 1)
- DNAJC12 (DnaJ heat shock protein family (Hsp40) member C12)
- GEM (GTP binding protein overexpressed in skeletal muscle)
- NUP62CL (nucleoporin 62 C-terminal like)
- VCL (vinculin)
- FADS3 (fatty acid desaturase 3)
- KLHL24 (kelch like family member 24)
- ST3GAL5 (ST3 beta-galactoside alpha-2,3-sialyltransferase 5)
- GLRX (glutaredoxin)
- DNAJB4 (DnaJ heat shock protein family (Hsp40) member B4)
- DNAJC6 (DnaJ heat shock protein family (Hsp40) member C6)
- TNFAIP8 (TNF alpha induced protein 8)
- SH3GL3 (SH3 domain containing GRB2 like 3, endophilin A3)
- TXNIP (thioredoxin interacting protein)
- ACSF2 (acyl-CoA synthetase family member 2)
- SERPINB9 (serpin family B member 9)
- WDR19 (WD repeat domain 19)
- MPP2 (MAGUK p55 scaffold protein 2)
- DHRS2 (dehydrogenase/reductase 2)
- DZANK1 (double zinc ribbon and ankyrin repeat domains 1)
- ZNF204P (zinc finger protein 204, pseudogene)
- DYRK3 (dual specificity tyrosine phosphorylation regulated kinase 3)
- FSCN1 (fascin actin-bundling protein 1)
- MT1X (metallothionein 1X)
- CYB5R1 (cytochrome b5 reductase 1)
- AHNAK2 (AHNAK nucleoprotein 2)
- MARK4 (microtubule affinity regulating kinase 4)
- NDRG1 (N-myc downstream regulated 1)
- IRF6 (interferon regulatory factor 6)
- KDM6A (lysine demethylase 6A)
- SAT1 (spermidine/spermine N1-acetyltransferase 1)
- PHF20L1 (PHD finger protein 20 like 1)
- RTN2 (reticulon 2)
- RAI2 (retinoic acid induced 2)
- FYN (FYN proto-oncogene, Src family tyrosine kinase)
- STARD5 (StAR related lipid transfer domain containing 5)
- DPYSL4 (dihydropyrimidinase like 4)
- CAVIN1 (caveolae associated protein 1)
- CXCR4 (C-X-C motif chemokine receptor 4)
- LIMA1 (LIM domain and actin binding 1)
- EGR1 (early growth response 1)
- GCHFR (GTP cyclohydrolase I feedback regulator)
- PAIP2B (poly(A) binding protein interacting protein 2B)
- RNFT2 (ring finger protein, transmembrane 2)
- SMARCD3 (SWI/SNF related BAF chromatin remodeling complex subunit D3)
- NME5 (NME/NM23 family member 5)
- MT1HL1 (metallothionein 1H like 1)
- TRIM52 (tripartite motif containing 52)

Decreased expression (100):
ACKR3, ADGRA3, ADNP, ARMC7, ASTE1, BATF, BRD9, BRINP3, CAPN15, CBFA2T3, CCND1, CISH, COA7, COIL, CTCF, CTDSP1, CTPS1, CXCL12, CYP20A1, DKK1, EGR3, EXOSC10, FADD, FJX1, FOXA1,
FOXD1, GABPB1, GATA3, GTF2I, HEMK2, HIVEP1, INHBB, INTS14, IRS1, IRX5, KEAP1, KIF15, LANCL2, LMNB1, LPAR2, LRFN4, LTBR, LUC7L2, MCM9, MEPCE, MEX3C, MMACHC, MSL1, MYC, NFIC,
NIP7, NOL3, NPY1R, NRIP1, NSD1, NUAK1, PFAS, PIGB, POGK, PP14571, PPAN, PRR7, PUS1, RASGRP1, RBM23, RCL1, REV1, RHOBTB1, RRS1, SEMA4C, SETD6, SLC6A14, SLTM, SMAD7, SMYD5,
SNHG20, SPIN1, SREK1, SRRD, STC2, TLCD3A, TMED1, TRIB3, TRIM16, TRIM8, TRPS1, TSKU, UBTF, UBXN8, URGCP, USP6NL, UTP20, VRK2, WDR43, WDR74, XBP1, YAP1, ZC3H4, ZHX2, ZIC1

Gene set: trichostatin A-7407
